LJP006 HCC515 24H-mitoxantrone-10
Homo sapiens, Enrichr library LINCS L1000 Chem Pert

Set type: genes differentially expressed after treatment with a drug or compound
Resource: https://clue.io/

Up-regulated or higher (86):
ABLIM1, ACKR3, ACTA1, ADGRF5, ALCAM, ALDH5A1, ALOX5AP, AP3D1, AQP1, AQP9, ASAH1, ASPN, ASS1, BEX1, CAST, CCL5, CD302, CD36, CD86, CDH11, CILP, CLEC11A, CMAHP, COL10A1, COL11A1,
COL1A2, COL5A2, COMP, CPVL, CTSB, CTSW, DAB2, E2F2, EPHX1, F13A1, FAP, FBP1, FOLR1, GPNMB, GPR183, GSTA4, GSTP1, HLA-DQA1, HOMER2, IDS, IFI6, IGFBP7, ITGBL1, LAMP3, LIMCH1,
LPXN, LRRC15, MAB21L2, MAOA, MAP7, MICAL2, MX2, MXRA5, NPR3, NRGN, OXCT1, PDGFD, PECAM1, PF4, PKIA, PLVAP, POSTN, PPBP, RALGDS, RRAGD, SEL1L3, SFRP4, SNX11, SPINK2, SQOR,
STC1, STS, SULF1, SULT1C2, TACC1, THY1, TIMP3, TKTL1, TNNC1, UCP2, VDAC1

Down-regulated or lower (94):
- CXCL14 (C-X-C motif chemokine ligand 14)
- ID2 (inhibitor of DNA binding 2)
- BAMBI (BMP and activin membrane bound inhibitor)
- FOSL1 (FOS like 1, AP-1 transcription factor subunit)
- PDE4B (phosphodiesterase 4B)
- TNFRSF1A (TNF receptor superfamily member 1A)
- IER5 (immediate early response 5)
- TIPARP (TCDD inducible poly(ADP-ribose) polymerase)
- HSPA2 (heat shock protein family A (Hsp70) member 2)
- DNAJB1 (DnaJ heat shock protein family (Hsp40) member B1)
- DNAJA1 (DnaJ heat shock protein family (Hsp40) member A1)
- TGFBR2 (transforming growth factor beta receptor 2)
- SOX9 (SRY-box transcription factor 9)
- VAV3 (vav guanine nucleotide exchange factor 3)
- NOTCH2NLA (notch 2 N-terminal like A)
- RAB4A (RAB4A, member RAS oncogene family)
- DUSP6 (dual specificity phosphatase 6)
- CDC42EP4 (CDC42 effector protein 4)
- ZNF281 (zinc finger protein 281)
- MAFF (MAF bZIP transcription factor F)
- PBX1 (PBX homeobox 1)
- ID3 (inhibitor of DNA binding 3)
- SFN (stratifin)
- BHLHE40 (basic helix-loop-helix family member e40)
- RHOB (ras homolog family member B)
- ZFP36L1 (ZFP36 like 1 zinc finger CCCH-type)
- ISG20L2 (interferon stimulated exonuclease gene 20 like 2)
- PLK2 (polo like kinase 2)
- USP6NL (USP6 N-terminal like)
- TOB1 (transducer of ERBB2, 1)
- ARHGAP29 (Rho GTPase activating protein 29)
- CENPA (centromere protein A)
- ID1 (inhibitor of DNA binding 1)
- DDIT4 (DNA damage inducible transcript 4)
- GPM6B (glycoprotein M6B)
- ILF2 (interleukin enhancer binding factor 2)
- JCHAIN (joining chain of multimeric IgA and IgM)
- HSPA1A (heat shock protein family A (Hsp70) member 1A)
- CCNE2 (cyclin E2)
- HEXIM1 (HEXIM P-TEFb complex subunit 1)
- IER3 (immediate early response 3)
- CEBPB (CCAAT enhancer binding protein beta)
- BAG3 (BAG cochaperone 3)
- CDK7 (cyclin dependent kinase 7)
- CA12 (carbonic anhydrase 12)
- NOP56 (NOP56 ribonucleoprotein)
- WEE1 (WEE1 G2 checkpoint kinase)
- KRT7 (keratin 7)
- NUP62 (nucleoporin 62)
- LPAR6 (lysophosphatidic acid receptor 6)
- SERPINB5 (serpin family B member 5)
- CCNF (cyclin F)
- CD24 (CD24 molecule)
- ZFP36L2 (ZFP36 like 2 zinc finger CCCH-type)
- KHDC4 (KH domain containing 4, pre-mRNA splicing factor)
- CANT1 (calcium activated nucleotidase 1)
- HES1 (hes family bHLH transcription factor 1)
- RGS2 (regulator of G protein signaling 2)
- KIF14 (kinesin family member 14)
- IRS2 (insulin receptor substrate 2)
- EDNRB (endothelin receptor type B)
- ARID1A (AT-rich interaction domain 1A)
- MTF2 (metal response element binding transcription factor 2)
- KRT14 (keratin 14)
- CXCL2 (C-X-C motif chemokine ligand 2)
- KRT15 (keratin 15)
- CCNA2 (cyclin A2)
- SLC38A2 (solute carrier family 38 member 2)
- SIK1 (salt inducible kinase 1)
- BTG1 (BTG anti-proliferation factor 1)
- ASPM (assembly factor for spindle microtubules)
- HSPA8 (heat shock protein family A (Hsp70) member 8)
- NOTCH2 (notch receptor 2)
- PCNA (proliferating cell nuclear antigen)
- TNFSF10 (TNF superfamily member 10)
- NFKBIA (NFKB inhibitor alpha)
- IDI1 (isopentenyl-diphosphate delta isomerase 1)
- TOP2A (DNA topoisomerase II alpha)
- TRAF3IP2 (TRAF3 interacting protein 2)
- DUSP5 (dual specificity phosphatase 5)
- UGCG (UDP-glucose ceramide glucosyltransferase)
- MCL1 (MCL1 apoptosis regulator, BCL2 family member)
- IMP3 (IMP U3 small nucleolar ribonucleoprotein 3)
- LIF (LIF interleukin 6 family cytokine)
- RSRP1 (arginine and serine rich protein 1)
- EIF5 (eukaryotic translation initiation factor 5)
- KPNA2 (karyopherin subunit alpha 2)
- PLIN2 (perilipin 2)
- TFAP2A (transcription factor AP-2 alpha)
- TXLNA (taxilin alpha)
- CXCL1 (C-X-C motif chemokine ligand 1)
- MYC (MYC proto-oncogene, bHLH transcription factor)
- TCN1 (transcobalamin 1)
- HNRNPD (heterogeneous nuclear ribonucleoprotein D)
